Organism: Homo sapiens
Source: Enrichr library L1000 Kinase and GPCR Perturbations
Set type: genes differentially expressed after knockdown, knockout, mutation or overexpression of the named gene
Resource: https://clue.io/

Up-regulated or higher (300):
ZNF224 SMC6 GTF3C5 TMEM143 HS3ST3B1 ZNF484 S100A5 PXDC1 ANKRD34C USP34 ZNF81 AGBL3 SSX7 RPL21 RAD51D ADCY10 LARP7 LCT CPLX2 SUGP1 ADAMTS6 KLHL29 ANKRD36BP2 CHRND PBOV1
RAB40A VPS33A NPHS1 E2F3 EFR3B LOC100287387 GAD2 FAM13C DDX4 MYO9B TRHR MBD2 RPL27 ABCD1 CHN2 VDAC3 EEF1A1 GP5 NFATC2IP NUCLEOLIN GFRA2 SLC25A4 MCF2 FRAS1 BCAS2
ZNF355P PTGIR TAS2R9 PHEX ARHGEF16 ADGRF1 NCAPH2 ARMC6 APEX1 GRM2 GRIN2B ODZ3 GPR135 ADAM30 RAB9BP1 NMBR ACTN4 PMCH MYF5 ZNF74 DPH5 OCLM DBF4B VENTXP1 SPATA31F2P
GYG2 ABCG4 KIF2A MAGEB4 TEX12 KCNJ3 NBR2 SCGN JADE3 SYCE1L DOCK9 MACF1 RPL9 TAF1A DLGAP4 RPL5 DKFZP434C153 SOCS1 MGC13053 GABRR1 NEU2 CTDSPL ZC3H7B IFNA1 MAGIX
TNR KIFC3 PLA2R1 FBXL8 HAB1 ZNF468 LPAR4 MROH9 MKRN3 NAA40 CCDC177 TAS2R10 ZNF41 SCNN1G GARNL3 GPR85 RBM39 RAI1 KRT12 IAPP LIFR SURF2 FBXO4 UTP14C AGRP
MIER2 RPS15A NXPH4 KANSL3 PDE6C PIWIL2 TRMT44 POFUT2 SCAPER FLJ11292 EIF3G SKP2 MCFD2 MYT1L MTAP H2AC15 COX5B RPAIN TMEM115 LOC1720 THAP9 GNRH1 RRP12 H4C2 PQBP1
ZNF675 TRIM10 OR3A2 RIBC2 GDF11 TUBGCP5 SPTLC3 PPP1R12A ZNF780B ZNF695 N4BP2L1 MTF2 LIPE GON4L ENPP4 SLC25A32 RPL41 SNX13 RARS1 MTMR12 CLCA3P MORC1 EIF3J SMG5 WARS2
NOP14-AS1 ST8SIA1 STK10 IFNA6 MRPS27 C1orf115 SLC1A4 ADCYAP1R1 NOL10 IMPACT KLHL35 H4C6 IL12B INSL6 FBXO11 TTLL5 YY2 CERNA1 TFR2 PEG3 OR2B2 FLJ13224 VPS53 DCAF13 RBM26
GLRA3 ZNF157 CTIF VPS50 FN3K TRBC2 DTNB COPS2 CCNK ZFP69B TRMT9B FLJ21369 S1PR5 HRH2 ITSN2 RPLP2 VEZT CEP162 PKD1 KCNIP2 PTTG2 PRPH2 EXOSC1 ADRA1B PTPA
SYN3 CDY1 ZNF221 GCM2 MAPK8IP1 PMCHL1 SLC27A6 HES2 RPS18 MCF2L2 RPS10 ALPP TAS2R3 H3C1 P2RX7 LTB4R ERICH1 TRPC6 NDUFB3 DLGAP2 APIP TTTY2 OR10H3 CDH3 ITPKB
CMKLR1 FRMPD4 CFAP68 KCNK13 SPICE1 ZNF225 SPATA1 CHRNG PAGR1 TRPC3 HELLS GABRA3 FAM234B IFT140 CCDC22 DHX34 PPM1E C5AR2 HAUS2 PPP4R2 AP4E1 INTS3 LOC100505960 MTCL2 FAF2
BPTF KIF21B KRTAP9-9 RAD21L1 ACKR2 RCVRN MTMR7 PDCD6 CYP2C19 FAM215A CCDC144A ZNF407 PRICKLE3 CCNT1 RTCA STAMBPL1 KCNJ4 NTAN1 CYP3A43 ADRA1A CFAP43 LOC399904 GLYR1 GPR87 HOXD9

Down-regulated or lower (300):
ACADS, ACTG1, ACVR1B, ADAMTSL4, ADCY3, ADH6, AGFG1, AHCYL2, ANKRD13C-DT, AP3S2, AP5S1, APLNR, APOL5, APOOL, ARCN1, ARFGAP2, ARHGAP1, ARMCX5, ASH1L, ATG13, ATG9A, ATP6V0A2, ATP6V1G1, AVPR1B, B3GNT2,
BACE1, BAD, BCL2L13, BID, BLCAP, BPY2, BTRC, C1orf159, C1R, C3orf52, CAB39, CABP5, CAMTA1, CASP2, CBR1, CCDC68, CD40LG, CD5, CDIPT, CDK2, CDKAL1, CEBPA, CHIA, CHN1, CHRNA6,
CITED2, CLCC1, CLCN3, CLIC4, CLSTN1, COX10, COX6B1, CR1, CROCCP2, CTNS, CYREN, DCTN5, DNAH3, DNM1, DNPEP, DOCK2, DOLK, DYNC1H1, EFCAB14, EIF5A2, ELF3, ELOVL1, ENTREP3, EPHB2, ERLIN1,
ESRRA, FAIM2, FAM149B1, FARSA, FASTK, FH, FNDC4, GET3, GFRA3, GGCX, GGH, GNG11, GNG3, GNPDA1, GRK6, GTF2F1, GYS1, HADHA, HFE, HIKESHI, HLA-A, HMGCL, HMGCS1, HNF4G, HSD17B7,
HSD3B1, IFITM1, IFT20, IFT46, IFT57, IGHD, IGHG1, IKBKB, IL13RA1, IL17RC, IL3, INTS14, INTS5, IPO7, IQCB1, IST1, ITGA7, ITGA9, ITGBL1, JHY, JRKL, KAT6B, KCTD2, KDM5B, KLHL25,
KRT35, KRTAP5-9, LARP4B, LASP1, LDLR, LDLRAP1, LIME1, LINC00312, LIPC, LMBR1L, LMTK1, LOC441601, LOC79999, LPA, LRCH4, LRP10, LRRC75B, LTBP3, LUZP2, LYN, MACIR, MAGT1, MAPRE3, MARCKS, MAS1,
MASP1, MAX, MED18, METTL16, MINDY1, MLX, MMP19, MR1, MS4A5, MTX2, MUC4, NAGA, NBL1, NDUFA8, NDUFAF4, NDUFC1, NEDD4, NFKBIA, NMB, NOS1, NOVA1, NPAP1, NRBF2, NRP1, NUDT9,
OAS1, OMG, OPN3, OR12D2, OR5I1, OR7E14P, OR7E156P, PAK1, PAK4, PBRM1, PCYT1A, PDE8A, PFKP, PGK2, PHC3, PIGN, PIK3C3, PIN1P1, PIN4, PIR, PISD, PLAT, PLIN2, PLSCR3, POLDIP3,
POLR2C, PRDM13, PRSS22, PRY, PSG1, PTGDR, PTPRJ, PTPRM, RGL1, RIN2, RIPOR1, RNF10, RNF114, RNF123, RPS28, RPS2P45, RPS5, RPS6KB2, RUNX2, RUSF1, SCAMP2, SDF2L1, SEC61A1, SERGEF, SH3GL3,
SIRT3, SIRT6, SLC22A4, SLC24A2, SLC25A1, SLC25A14, SLC25A16, SLC2A4, SLC2A8, SLC35B1, SLC41A3, SLC46A3, SLC5A3, SLC5A4, SLC6A13, SLCO1A2, SLCO4A1, SMPD1, SMU1, SNAP25, SNAPC5, SNX6, SP1, SREBF2, SRPK1,
SSR2, SSUH2, ST3GAL6, STK38, STX10, STXBP3, SYT2, TAX1BP3, TCP10L3, TENM4, TFF3, TGFBR2, THEM6, TLCD3A, TM9SF1, TMEM209, TMEM214, TMLHE, TMUB2, TMX2, TNK1, TOM1, TPI1, TRPM3, TSC22D2,
TSPAN3, TTC23, TTPA, TUBA4B, TUBG1, TUBG2, UBA7, USF2, USP21, VLDLR, VRK3, WAS, YBX2, YIPF6, YJU2, ZCCHC24, ZFAND5, ZFY, ZGPAT, ZKSCAN3, ZNF16, ZNF384, ZNF550, ZNF710, ZPR1

Gene set: STK36 knockdown 96h A375
